Confers Interspecies Chimaeric Competency GSE60603 1
Homo sapiens, Enrichr library RNAseq Automatic GEO Signatures Human

Study: GSE60603
Set type: genes differentially expressed between conditions of a GEO RNA-seq study

Up-regulated or higher (250):
NID1, SESN3, ARLN, CR2, ALCAM, COPA, TP73, KREMEN2, TJP3, PRSS30P, MTMR11, NPTXR, EDEM3, HDAC9, SGK1, MAGI3, P4HA1, SELENBP1, ATP2B4, PDCL3P4, CNIH4, ECEL1P2, CAPN6, ASB8, FMO4,
ARHGEF11, PROX1, TMEM263, NCAPG2, FH, AL513412.1, TARS2, F2RL1, TLE6, PYGO2, EPHA8, F11R, SPRY3, HAUS4, NDRG1, COL5A3, ARRDC4, STON1, SOX21, RHOU, ZBTB18, ETV3, RAB3GAP2, ZIC3, UBE2SP2,
IL32, VGF, SOX2, NDUFS2, SNAPC1, TFEB, RP11-761N21.2, TNFRSF11A, RUSC1, EEF1A2, PROS1, SLC16A3, USP9X, EFNA3, DCX, TMEM64, SPP1, IGFBPL1, MADCAM1, TFE3, IGFBP2, P4HA2, TSTD1, NUAK2, SLC52A3,
CREBRF, ATP8B3, MT1H, SNAP91, HLA-DRA, RPL41P2, PF4, TLCD3B, LITAF, COL11A1, RAB29, COPB1, TFAP2C, SV2A, UHMK1, PNRC1, JUN, METTL25B, NFATC4, PALLD, ZNF687, MTRNR2L10, CASK, ANKRD20A2P, PPFIA4,
KMT5C, IGSF8, SNAP47, RAB25, SHC2, KDM5B, LGALS12, SLC30A1, SCNN1G, FAM162A, FGD6, PI4KB, COL6A2, EGR1, CXCL5, ACBD3, COL7A1, KIFAP3, ARHGAP42, PAK3, TICAM2, RGS8, IRF6, FRMPD3, LSAMP,
ECEL1P1, EDEM2, KLHL12, RNPEP, S100A4, NRXN1, ERVV-2, LAMC1, RAB6B, RPS27, TNFSF9, ALDH9A1, CRYL1, SYP, PRODH, NPTX2, RABGAP1L, UAP1L1, PRUNE1, ELOVL4, DEPP1, GFRA1, SDHC, MAP1LC3C, ESYT2,
DUSP8, DUSP10, PBX1, PTAR1, BST2, PGK1, CEP170, UGP2, HPGD, SYT4, RO60, NES, VIPR2, PPP2R5A, PRKAB2, FEZ1, ZNF34, TM9SF1, TOMM20, NEK7, GPR137B, PCSK9, ACTN3, USP11, TMCC2,
ERO1B, PLAAT3, ARPC5, ID4, HCK, ARHGEF2, DTNA, MGARP, BCL6, TMPRSS2, KDM3A, CTD-2207O23.3, ENO2, H1-10, FMN2, NPTX1, B2M, RPS6KC1, UNC5A, KCNN3, MT1X, AC009133.23, ALOX5, PLAAT5, GUK1,
DSTYK, ZNF217, TMEM54, GCNT1, CD2, ELFN1, PBXIP1, MB, DYNC2I1, NTN1, LGALS1, LTAP1, WNT4, GALNT3, CRABP2, CREB5, CDK6, YOD1, SEMA4A, NFKB2, C1orf21, OGFR, EGLN1, C2CD4C, TRMT1L,
TRANK1, SERPINB9, TXNIP, BTG1, COL1A2, APOBEC3B, MAPKAPK2, PIP5K1A, AC007325.2, COX6B2, DEGS1, JAG1, SMIM10L2A, MEF2D, SMYD1, ARF1, NEFL, PFKFB4, RIMBP3, SUCO, KDM4B, FGF11, ARRDC3, EDIL3, ECEL1

Down-regulated or lower (250):
AASS, AC074141.1, AC125232.1, ADAMTS1, ADAMTS8, ADCY2, AK4, AKT1S1, AMOTL1, AMOTL2, ANKRD11, ANO6, ANOS1, ANTXR1, AREL1, ARHGAP23, ARHGEF34P, ASNS, ATF4, ATF5, BCAT1, BCLAF1, BUD31, CALD1, CARS1,
CBS, CCDC141, CCDC152, CCNJ, CD200, CDK12, CDK14, CENPV, CH17-431G21.1, CHAC1, CHRAC1, CHSY1, CIZ1, CLMP, COL26A1, CREBBP, CSMD1, CSNK1G2, CTH, CYP11A1, CYP1B1, CYYR1, DACT1, DAZAP1, DDR2,
DDX19B, DDX5, DFFA, DHFR, DIDO1, DLG2, DNAJC7, DSEL, DST, DUSP6, EIF2S2, EIF4EBP1, EIF4G2, EMB, EMX1, ENTR1, ENTREP1, ERRFI1, ETV1, ETV5, FADS2, FAM169A, FBN2, FGF13, FGFBP3,
FRMD4A, FUBP1, GARS1, GATAD2A, GOLGA6A, GPC6, GRB10, GRIA4, GUCY2C, GYPC, HHLA1, HIRA, HMX2, HNRNPDL, HNRNPR, HSD11B2, HSP90AB2P, ID3, IFRD1, IGDCC3, IGSF21, IKZF4, ILF3, INHBE, ITGB1P1,
ITGB5, ITPR2, JDP2, JSRP1, KIF2A, L1TD1, LARP1, LARS1, LOC102724560, LRAT, LRP8, LRRFIP1, LTV1, LYAR, MACF1, MAK16, MARS1, MAT2A, MDN1, MFSD2A, MID1, MRPL50P2, MT-CYB, MTAP, MTHFD1L,
MTHFD2, MYSM1, N4BP3, NANOG, NASP, NEDD9, NET1, NFE2L3, NIP7, NKAIN1, NLGN1, NR5A2, NSA2, NT5C2, NUCLEOLIN, NUDT15, P2RY1, PA2G4, PALM2AKAP2, PAXIP1, PCDH1, PCGF3, PCK2, PDGFB, PHC1,
PHLDB2, PIEZO2, PLXNB1, PMEPA1, POLR2J3, POLR3G, POM121, POM121C, PPFIA1, PPID, PROM1, PROSER1, PRP4K, PSAT1, PSMC1P1, PSPH, PTBP2, PTPN12, PVRIG2P, RAB17, RAC1, RANBP1, RBM4, RBM47, RBPMS2,
RCC2, RCN1, RGS5, RNF44, ROR1, RP11-134F2.8, RP11-466H18.1, RPF2, RPL12P38, RPS6KA2, SEMA3A, SEMA6A, SF1, SFPQ, SH2B3, SH3D19, SH3GL1, SHMT2, SLA, SLC1A5, SLC25A24, SLC38A1, SLC38A2, SLC43A1, SLC6A15,
SLC7A1, SLC7A11, SLC7A5, SLIT2, SMAD7, SMARCAD1, SMG6, SOCS3, SPCS2P4, SPRED1, SPRY2, SPRY4, SRCAP, SRP9P1, SRSF2, STC2, STOX2, SUCLA2, TAF9, TEAD2, TECRP1, TGFBR2, THY1, TIMM50, TLCD3A,
TMA16, TMEM97, TMT1A, TTYH3, U2AF1, UBE2I, UBE2L3, UBE2V1, USB1, VSNL1, WARS1, WDR35, XPOT, XRCC2, YARS1, ZDHHC20, ZFP36L1, ZIC2, ZNF286A, ZNF33B, ZNF362, ZNF423, ZNF506, ZNF618, ZSCAN2
